# TBXA2R knockdown 96h HCC515

Organism: Homo sapiens
Source: Enrichr library L1000 Kinase and GPCR Perturbations
Set type: genes differentially expressed after knockdown, knockout, mutation or overexpression of the named gene
Resource: https://clue.io/

Up-regulated or higher (300):
ADAM20 ADH7 ADO ADRB1 AFAP1 AMELY ANKMY1 ARFGEF2 ATF6 ATP2C2 ATXN7 BAIAP2L2 BAZ2A BBLN BBS7 BEST1 BRD3OS C14ORF56 C2orf68 CAMSAP1 CBR1 CCPG1 CDC42EP2 CDH22 CDK13
CDKL5 CEP104 CHMP1B CNOT9 CNTNAP3B COL8A1 CPLANE2 CPN1 CRACDL CRYBA2 CSF2 CSNK1A1 CTNNBIP1 CTNS CYP2F1 DCAF1 DDX52 DEDD DEFB126 DIAPH2-AS1 DNAAF8 DNAH2 DNM2 DOCK5 DST
ELK4 ERAP1 ERBB3 ERC2-IT1 ERICH1 ERO1B ETV3 EXO5 F10 FAM149B1 FAM168A FAM204A FAM76A FAN1 FBP2 FBXO40 FBXW4P1 FEM1B FGF16 FGF18 FGF21 FKBP6 FOXI1 FOXN1 FZD8
GAPVD1 GOLGA2P5 GOLGA6A GON4L GP5 GPR32 GPRASP3 GRIP2 GRK4 GRTP1 GTF3C4 GUCY2D H2BC15 HAPLN2 HCG4B HDAC3 HES2 HEXA-AS1 HNF4A HOXA6 HPS6 HR44 HSD17B3 HTR3B IFNA2
IFNA21 IFNA6 IFT25 IFT54 INO80D INPP5E INSL6 ITGA2 JPT2 KANSL3 KCND2 KCNH6 KCNK13 KDM4B KIAA0087 KLHL20 KLHL24 KLHL35 KLRA1P KPNA1 KRTAP1-3 KRTAP2-4 KSR1 LCMT2 LIG4
LINC00115 LINC00597 LINC01565 LOC100134713 LOC100287387 LOC100287483 LOC282997 LOC729799 LRCH3 LRRC1 LRRC3 MAFB MATN1 MBNL2 MCF2L-AS1 MEGF6 METTL2B MGA MKRN3 MKRN7P MOG MON1B MPL MPPED1 MSH4
MSX2 MTMR10 MTNR1A MTNR1B MTOR MTRF1L MVD MYCNOS MYO3A MYT1 N4BP2L2-IT2 NAG18 NBR2 NDUFAF5 NECTIN1 NEIL1 NFATC1 NFIC NHLRC2 NKX3-2 NOP10 NOX3 NPPA NPPC NRIP2
NUDT7 NUMA1 ONECUT2 OR1A1 OR2F1 OR2F2 OR2J2 OR2W1 OR3A1 OR7A10 OSBP OSGIN1 P2RY4 PACRG PANK3 PAQR4 PAX4 PBOV1 PCDHA10 PCDHB17P PCDHGA11 PCYT1B PDE12 PDGFB PDX1
PDZD7 PEX11A PHF2 PHF20L1 PLEKHM1 PLLP PMS2P4 POLR3F POU3F1 PPARA PPP3CB PPP4R3B PRDX2 PRO2964 PRX PSG11 PYGO1 RAB28 RAB40C RALGPS1 RARS2 RBM5 RDH8 RFC1 RFX3
RGP1 RGS12 RMDN3 RNASEH2B RNF185 RNF2 RPA4 RPL10 RPS14 RREB1 RUFY2 SAGE1 SAMD4A SAP30L SCN11A SH3PXD2A SIAH1 SLC1A4 SLC2A1 SLC35F5 SLC48A1 SLC4A5 SLC66A3 SLC67A2 SNAP23
SNX27 SOAT2 SOX1 SP2 SPG11 ST8SIA5 SUPT7L SYNJ2 TAAR3P TAPT1 TAS2R14 TBX10 TCF12 TLL1 TMED7 TNFSF11 TNPO2 TP53AIP1 TP63 TRMT9B TTLL3 TTLL5 TUB TUBGCP4 TUT4
UBXN1 UNC93A USP34 WDR59 XPNPEP1 YIPF4 YY2 ZBED4 ZC3H7B ZCCHC14 ZCCHC4 ZIC4 ZMYM5 ZNF280B ZNF3 ZNF460 ZNF471 ZNF484 ZNF510 ZNF550 ZNF613 ZNF614 ZNF668 ZSWIM1 ZZEF1

Down-regulated or lower (300):
ZNF208, MLL4, TRIM46, SHBG, RPL32, SSTR1, TAP2, MTA1, FASTKD4, AKAP6, AKAP5, SNRPD3, CNPPD1, ALPL, GJA9, CACNA1B, HSD17B10, CFAP74, CYLC1, NOVA2, POP4, TCOF1, ZNF35, PWAR5, DTNB,
CASP5, SNU13, KIF1C, HRH2, EXOC7, APEX2, NOD1, GRIN2B, H2BC9, MYBBP1A, GRIA4, CLCN5, MYO7A, LAMA1, ADAMTSL4, RPS3A, RPL23A, OR2B6, TRPM3, MRTFA, ZBP1, NYX, SNTB2, SEMA4F, DHODH,
LBX1, HARS1, TBX4, PAK4, SYDE1, LZTS1, KRT8, H2BC17, DMWD, CEP131, ASIC4, VPS53, NR1H4, DNAJC11, RPL18, NSUN5P1, EIF2B1, MEGF8, AGAP2, CDCA8, FCN2, SYNGR4, PPFIA4, PTPN1, SIRT7,
PHLPP2, CALY, CAMK1G, NCOR2, PLP2, RAB3GAP1, RPS23, SLC1A2, CEP250, SAA3P, TOPBP1, CHD5, ATXN3, FGD1, CSTF2, ETV7, CHAF1A, FOXB1, OPA3, ARFGAP1, MLLT1, H2BC10, CPVL, RAB3A, PSMD9,
PLCH1, KLF17P1, H4C8, ALK, POU6F1, ATXN10, CCDC57, CRYBB2, CYP1A2, EEF1G, ACOX1, HYDIN, DLGAP2, GK2, ROS1, EPHA5, CCDC134, GDF5, AGRP, ZNF41, ACSL6, TPMT, NEMF, RABEP2, ALX1,
IFNAR2, ATP1A3, RNF40, DCAF15, GNAO1, MYLK3, RNF8, GSTT4, PHYHIP, H2BC5, SPTB, CCDC85B, HHLA2, H2AC4, GRIA3, PHF24, H2BC6, LRRC37BP1, SCN8A, ADAMTS8, SLC5A5, ACADL, OGFOD3, DDX23, PRRG2,
RPS3, PTPN21, VIM, EPO, TIMELESS, HGH1, CRYGB, OSGIN2, GGTLC2, CENPT, CDC45, RPL3, LUZP4, RBM34, SPDEF, MAPK11, WDR4, DRG1, NOS3, UMPS, LOC100128640, IL17A, CYP7B1, NT5M, PPFIBP2,
KIF15, RPL7A, DOC2A, C22orf46P, DGCR5, LOC100507009, RECQL5, SLC17A1, TEX13A, CHRNA2, ANGEL1, BFSP1, RPS18, TTC21B, FSTL4, HTR6, CSRP1, SLC6A13, KCNJ4, SHMT1, SAFB, RPS4X, TMEM94, RPS16, LOC79999,
SLC12A3, CDK7, TBX6, SMC4, DPH5, ZNF335, KCNJ9, LOC100508797, LRIT1, TMSB10, BARX2, PKNOX2, CCT8, SAE1, POLR2A, OPRL1, GPRIN2, ARK2N, AZGP1P1, GABRB2, INPP1, MIF, FAM234B, RPS10, ACVR1B,
GRIN1, SLC28A1, KCNA2, HTR1E, BUB1, TAAR2, GRIN2C, AVP, ADAMTS6, LPAL2, BRSK2, OGFOD2, KAT2A, H2AC18, CEP164, ADAM30, RPS6, ATF7IP, CBX8, PES1, PRKAR1B, SGK2, CLSTN1, FAIM2, RPL6,
PLEKHA2, CYP2A7, COX10, HTR5A, MCM3AP, PGP, ST8SIA3, EPN1, H2BC11, RBM10, DDAH1, NPTX2, CCDC70, CFAP410, RNH1, GAD2, BTN2A3P, ADTRP, TIMM8A, CEP112, CBLB, ZFR2, ZBTB7B, NENF, CCT8L2,
NEURL1, PIP5K1C, SCAND2P, RPS13, FAHD2A, U2AF2, PTPN12, IKZF2, RPS24, NSUN5P2, PRKCD, ZSCAN12, MVK, CRH, PPARD, TP53BP2, GADD45A, CFAP70, SUGP1, DHX29, ATP6V0A1, SLC7A5, FKBPL, PART1, MED8
